Set: CPC014 HEPG2 6H-BRD-A60245366-10.0
Species: Homo sapiens
Database: Enrichr library LINCS L1000 Chem Pert
Set type: genes differentially expressed after treatment with a drug or compound
Resource: https://clue.io/

Up-regulated or higher (67):
NFIB, NR3C1, IGHM, AHCYL2, PPFIBP2, DNASE2, ZNF79, IGFALS, ZNHIT3, KIRREL1, FRS2, CHRNA2, ADRA1A, C2orf72, PDE4DIP, EID1, DTX2, ZNHIT6, COPZ1, ZNF787, DOCK9, TANK, IDS, KAZN, HTRA1,
GYG2, CHERP, FGFR3, PRL, KNL1, MAPRE3, LDB3, ASS1, ITGAE, TAFAZZIN, PHC1, PPIA, TCF12, BCKDHB, GLO1, PPP1R7, TAF1D, CR2, APAF1, ATP8A1, IL16, TIPARP, ASPH, ZBTB24, NR3C2,
COLGALT2, FPGS, CPD, NRP1, CPNE6, ZBED8, CMAS, ZNF821, ASCL1, LINC01565, ELP4, SYNE2, HR44, TOR1AIP1, EHD1, COCH, ALDH4A1

Down-regulated or lower (99):
ABCD2, ACO1, ACTB, ADGRB1, AIP, ANGPTL2, ANKRA2, ANKRD36BP2, ANXA11, APEH, APOE, AQP4, ARG2, ARHGAP25, ARL4D, ATG3, BAHD1, BECN1, BSPRY, BTG3, C11orf24, CACNB1, CAMK2N1, CASP10, CASP3,
CBR3, CELSR1, CENPC, CHI3L1, CLDN11, CLEC16A, CLPTM1, COL6A1, CORO1A, CRAT, CTRL, CYLD, CYP27B1, CYRIA, DAAM1, DAP, DDIT4, DKK3, DMTF1, DNAJA3, DNALI1, DR1, EED, EML3, FBXL12,
FFAR3, FKBP4, FNBP1, FOXA2, FTCD, FUS, FUT7, GJB1, GNAI3, GNAS, GOLGA2, HDGFL3, HFE, HIKESHI, HLTF, HROB, ICAM3, JADE2, JMJD6, JPT2, KHDC4, KIAA0509, KIF14, KLHL21, LIPA,
LRRC15, LYN, MAP1LC3B, MAP3K7, MNAT1, NNT, NPEPL1, OXA1L, PAXBP1, PLXNA1, PSPH, RASA1, RECK, RNH1, RPN1, SH3BP5, SKIC2, SMNDC1, SPAG7, STAT3, TANC2, USP14, WASHC5, ZNF586
